# Procainamide (hydrochloride)_NCI-H1573

Organism: Homo sapiens
Source: Harmonizome dataset Tahoe Therapeutics Tahoe 100M Perturbation Atlas
Set type: drug perturbation
Association: gene-drug perturbation associations by differential expression of gene following drug perturbation
Measurement: gene expression by RNA-seq

Procainamide (hydrochloride) perturbation in NCI-H1573 cell line (Tahoe Therapeutics)

Increased expression (100):
MT2A BTG1 LAMC2 RPS6 LANCL2 PRRC2C CSNK1A1 FAM13A RPL21 RPS12 SLMAP RNF145 UBA6 HSP90AB1 PITPNC1 MSN ATP13A3 ANKRD12 SETD5 RPS3 KMT2E RPS2 KCNMA1 VMP1 ITGB1
HSP90AA1 PTPN12 TNFAIP8 FOSL1 NGLY1 RPL17-C18orf32 NDUFV2 TOP1 SMAD3 GCLC PNN AKAP12 GSK3B SLTM ITGA2 P4HA1 B3GNT5 KTN1 RASA2 CXCL8 RTN4 GPBP1 RABGEF1 RAB27B RCOR1
RBM25 S100P PCBP2 AREG GPRC5A SRRM1 CYLD SCEL MPZL2 VEZT ADAM17 TSC22D2 SIPA1L1 CLU UBE2D3 UBE2B HILPDA TPM3 RNF149 TMF1 IFNAR2 TMEM87A NFKB1 RPS8 FA2H
TRA2B PTBP2 SNX9 NUP58 HNRNPA1 AKAP13 ANXA5 MAP4K4 MYO1D ZFP36L1 CDCP1 SERPINB1 DUSP5 SLC25A37 PTK2 CDKN2A ZNF292 RPS17 ZFP36 ALCAM NPM1 DNAJC1 EIF5 NFAT5 USP47

Decreased expression (100):
ERO1A, GAPDH, LOC112694756, TXNRD1, HSPA5, FTH1, HSP90B1, H1-0, EGFR, TMSB10, HDLBP, SEMA4B, INTS6, CANX, PKM, LRP1B, AGO2, CES1, KDM3A, SOD2, SLC7A11, ASPH, AHNAK, SLC9D1, ABLIM1,
PGK1, PJA2, TPT1, ARF1, LMO7, CEACAM6, HBP1, ANXA2, DNAJC3, RPLP1, DYNC1H1, PPP6R3, NDRG1, PTMA, EEF2, RNF169, PPFIA1, PLEC, HOOK2, CAV1, ARIH1, RPL35A, ANKHD1, CAMTA1, MORF4L2,
UGDH, RNF213, NABP1, SPDYA, RALGAPA2, TMTC2, EMP1, OGA, RPL4, ANKRD10, RAD21, ZSWIM6, GM2A, SCD, CD55, DSCAM, ARFGEF2, CTBP2, COPB2, TNRC6B, XRRA1, COXFA4L3, EYA2, GOLGB1, AKR1C1,
MGST1, TKT, HYOU1, WDR45B, COPA, ATP2B1, USP34, RPS24, RAB1A, UBC, LGALS12, UBR4, SUMF1, NCOA3, LMAN1, CCND1, SF3B2, SLC38A2, BRIP1, AFF1, PNRC1, UBR5, HUWE1, NPAS2, SEC24D
